Pioglitazone-1500 mg/kg in Corn Oil-Rat-Liver-5d
Rattus norvegicus, Enrichr library DrugMatrix

Set type: genes differentially expressed in rat or human cells and tissues after a compound
Resource: https://ntp.niehs.nih.gov/drugmatrix/

Up-regulated or higher (296):
Aadat, Abat, Acaa1b, Acaa2, Acad8, Acadl, Acadm, Acads, Acadvl, Acat1, Acbd6, Acox1, Acox2, Acsl1, Acsl4, Acss2, Adh1c, Adh4, Adhfe1, Adi1, Ahcy, Aifm1, Ak2, Ak3, Aldh3a2,
Aldh6a1, Amacr, Amfr, Anapc11, Anapc5, Ang, Ankrd46, Aox1, Apcs, Apoa2, Apoc1, Apoe, As3mt, Atp5f1c, Atp5f1d, Atp5mc3, Atp5pb, Atp6v1c1, Azgp1, Baat, Bckdhb, Bkgd, Bri3, C2, C4bpa,
C5h1orf50, C5l1, Ccdc47, Cdc50a, Cdo1, Cela1, Ces1c, Cldn3, Clk4, Clu, Cmbl, Cnn3, Commd5, Commd8, Cox7a2l, Cox7b, Cp, Cpb2, Cpn1, Cpped1, Cpt1a, Cr1l, Csad, Cstb, Ctdsp1,
Cul3, Cxxc5, Cyb5a, Cyp2a2, Cyp2c11, Cyp2c6, Cyp2e1, Cyp3a18, Cyp3a23-3a1, Cyp7a1, Decr1, Degs1, Dhrs7, Dhtkd1, Dnaja2, Dnmbp, Dnpep, Dynll2, Ebpl, Echs1, Eci3, Eef1b2, Eef2, Ehhadh, Eif3h,
Emc3, Enpp2, Epcam, Ephx1, Ephx2, Erlin1, Esd, Exosc5, Fabp1, Fabp7, Fads2, Fahd1, Fahd2a, Fam20c, Fcgrt, Fetub, Fh, Fkbp11, Fmo1, Fmo3, Fndc3a, Fth1, Gch1, Gclm, Glod4,
Glyatl2, Gne, Grhpr, Grpel1, Gstm1, Gsta3, Gstt3, Guk1, Gys2, Hacl1, Hadh, Hadhb, Herpud1, Hexa, Hibadh, Hmgn1, Hprt1, Hsd17b2, HSD3B, Ilk, Inmt, Ip6k1, Ivd, Jade1, Kdelr1, Klf15,
Klf9, Klkb1, Lamp1, Lamp2, Lamtor2, Lamtor4, Ldhd, Lgals8, Lias, Lmbrd1, LOC120102456, LOC679725, Lrpap1, Ltap1, Lyve1, Macrod1, Mat1a, Mgmt, Mgst1, Mocs1, Mpnd, Mrpl16, Mrpl30, Mrpl32, Mrpl41,
Mrpl9, Msrb1, Mst1, Mtarc1, Mtus1, Napa, Naxd, Ndufa3, Ndufb5, Nedd4, Nit1, Nit2, Nop53, Npm1, Nr0b2, Nr1h3, Nrbp2, Nudt16, Nudt4, Oaf, Otc, Pbld1, Pccb, Perp, Pfkfb1,
Pgrmc1, Pigr, Pmpca, Pnpla2, Pold4, Pole4, Polr2i, Ppcs, Ppdpf, Prdx4, Prkd3, Proc, Psma4, Psma6, Ptgr1, Pxmp2, Rab5if, Rad23b, Rbis, Rcl1, Retsat, Rida, Rnase4, Rnf10, Rnf130,
Rnf181, Rnls, Rpl10, Rpl10a, Rpl12, Rpl23, Rps11, Rps19, Rps20, Rps6, Sar1b, Sdf4, Sdhb, Sds, Selenbp1, Selenof, Selenoh, Serpina3c, Serpina3m, Serpina7, Serpind1, Sft2d2, Slc19a2, Slc25a33, Slc27a2,
Slc37a4, Slc40a1, Slco1a1, Smpd1, Snrnp25, Snx5, Srrm2, Ssna1, Stap2, Stbd1, Stmp1, Suclg1, SULT1C1, Sult1e1, Swi5, Taldo1, Tars1, Timm8a1, Tm9sf2, Tmbim6, Tmem134, Tmem150a, Tmem176a, Tmem183a, Tmem205,
Tmt1a, Tp53i13, Tprg1l, Trap1, Ube2b, Ugp2, UGT1A6, Upb1, Uqcrc2, Vdac2, Vdac3, Vegfa, Vnn1, Washc3, Wbp1l, Wbp2, Wfdc2, Yipf1, Zfp598, Zfyve21

Down-regulated or lower (304):
Cdh1, Tnf, Flna, Nsdhl, Pabir1, Cltc, Prph, Pnrc1, Asic3, Fcna, Pon1, C3, Vps25, Snx3, Timm13, Pts, Fgb, Ca5a, Sumo3, Pitpnb, Hal, Gk, Cyp4f6, Hp, Cyp1a2,
Ccl22, Ufsp2, Mif, Atp5mc1, Pgap6, Osgin1, Atf3, Clns1a, Maob, Litaf, Pdk4, Cxcl12, Anp32e, Abcb11, Uqcrh, Lman1, Mpc1, Dusp11, Gbe1, Shmt2, Tagln2, Pdia4, Msmo1, Pgam1, Mgat4b,
P4hb, Tfrc, Hspa8, Lcat, Vkorc1, Khk, Ca3, Map2k5, Pecr, Macroh2a1, G6pc1, Selenow, Gc, Cxcl1, Itih3, Eif5, Tent2, Osbpl9, Fasn, Orm1, Pttg1ip, Psmb3, LOC100125365, Slc39a8, Icam1,
Capn15, Ergic1, Ctbp1, Sod1, Sdf2l1, Itih4, Ppp1r3c, Crem, C5h1orf210, Ndufb8, Ncln, Pgk1, Gda, Hhex, Acy1, Spp2, Bmal1, Tsku, Tmem50a, Lipc, Alb, Myh9, Itpa, Sub1, Pyroxd2,
Cmpk1, Tuba1b, Tmed7, Rab38, Haao, Stac3, Pebp1, Ugdh, Nr1h4, Canx, Znrf1, Gsta2, RGD1563521, LOC302085, Nipsnap1, Slc34a2, Prodh1, Htra1, Slc16a1, Gars1, Chka, Akr1d1, Srd5a1, Gnmt, Tgoln2,
Puf60, Gckr, Mrps5, Psmb10, Nlgn2, C1qbp, C4bpb, Tarbp2, Agpat2, Arap1, Gck, Pmvk, Prlr, Tmem97, Nedd8, Abhd2, Lypla1, Mrps33, Hsd17b6, Slc22a7, Slc38a2, Slc10a1, Ddc, Sult2a1, Dpp4,
Dapk1, Hmga2, Katnbl1, Hnrnpm, Lamtor1, Calm2, Csrp1, Pck1, Tmem256, Srsf11, Vps51, Txnip, Mbl1, Cyp2f4, Kdelr2, Serpina3n, Faap24, Rps3a, Acta2, Gchfr, Pon2, Tubb4b, Akr1c14, Ier2, Ctsh,
Hmgb2, Rps10, Cyp51, Tmed9, Arf5, Stat3, Pdia5, Dcxr, Ftcd, Btg2, F5, Psmb7, Kcna2, Ppa1, Notch2, Cd302, Asgr2, Echdc2, Hao2, Rps15, Apoa5, Zfp36, Pah, Rpl35a, Enpep,
Tacr1, Tyrobp, Avpr1a, C1qc, RGD1564906, Dpys, Dnajc3, Id2, Slc22a1, Ghdc, Popdc2, Ran, Cth, Prdx1, Kynu, RGD1565157, LOC120101643, Acp2, Slc22a18, G0s2, Gadd45a, Anxa1, Ldhal1, Cox5a, Glod5,
Papss2, Cept1, Rps8, Dgat2, Mpst, Arhgef19, Banf1, Prps1, Hspa5, Xpo7, Prg2, Rpl6, Cyp2c22, Comt, Ndufs2, Cycs, Fam98a, Marchf6, Acly, Atp5mf, Adipor2, Pemt, Slc25a25, Dpyd, Gamt,
Psme1, Psmd11, Atp1b1, Clpx, Uqcc2, Atp5po, Dnajc15, Psmg1, Sigmar1, Nrep, Sephs2, Serf2, Tmem14c, Zfp36l1, Lypla2, C1qb, Shfl, Fbp1, Bsg, RGD1561181, Sc5d, Phlda3, Inhbe, Cavin3, Asgr1,
Ugt2b15, Psmd12, Tsc22d1, Tat, Slc25a30, Cope, Eif4a1, Uso1, Ldha, Serpina10, Alas2, Gjb1, Adora3, Rpsa, C9, Insig2, Cd74, Serp1, Akap4, S100a9, Prodh2, Alad, Atp5mc2, Nfe2l2, Aspg,
Mgat3, RT1-Da, Rack1, Rps17
